Set: CPC006 A375 24H-blebbistatin-40.0
Species: Homo sapiens
Database: Enrichr library LINCS L1000 Chem Pert
Set type: genes differentially expressed after treatment with a drug or compound
Resource: https://clue.io/

Up-regulated or higher (61):
ADAMTS7 AKAP13 ANAPC5 ANXA2P2 APOE APPBP2 ARHGAP33 ATF1 ATP5F1D CALU CAPG CCDC177 CDC25B CHAC1 CRYGB DBH DDB2 DDX31 DEFB1 DGCR6L ENDOU EXOSC4 FAM149B1 FAM163A FERMT2
GNL3L GRIN1 HNRNPH3 HUS1 IDUA IFT122 INPP5D IQSEC3 KCTD7 L1CAM LAMB4 LETM1 LILRA6 MRM2 MTCL1 NOX4 NPAS2 NR1H2 NRXN2 PDE4DIP PGGT1B PKLR PNMA2 PPFIBP2 PPIA
PRKCI RTN3 SMARCA4 TAF6 TALDO1 TANC2 TDRD3 TIMP3 TMEM97 TMT1A YME1L1

Down-regulated or lower (93):
- CNOT4 (CCR4-NOT transcription complex subunit 4)
- CIAO3 (cytosolic iron-sulfur assembly component 3)
- ACTR5 (actin related protein 5)
- AIMP2 (aminoacyl tRNA synthetase complex interacting multifunctional protein 2)
- CEBPE (CCAAT enhancer binding protein epsilon)
- C7 (complement C7)
- COL5A1 (collagen type V alpha 1 chain)
- GP9 (glycoprotein IX platelet)
- TGFBR2 (transforming growth factor beta receptor 2)
- ANXA3 (annexin A3)
- EZH2 (enhancer of zeste 2 polycomb repressive complex 2 subunit)
- ANO10 (anoctamin 10)
- WASF3 (WASP family member 3)
- APC2 (APC regulator of Wnt signaling pathway 2)
- CDK2 (cyclin dependent kinase 2)
- RMC1 (regulator of MON1-CCZ1)
- C1QB (complement C1q B chain)
- AMD1 (adenosylmethionine decarboxylase 1)
- HOXA11 (homeobox A11)
- DDX19A (DEAD-box helicase 19A)
- CIB2 (calcium and integrin binding family member 2)
- EVA1B (eva-1 homolog B)
- BMP7 (bone morphogenetic protein 7)
- COLGALT2 (collagen beta(1-O)galactosyltransferase 2)
- ADGRE3 (adhesion G protein-coupled receptor E3)
- CACNG5 (calcium voltage-gated channel auxiliary subunit gamma 5)
- ARFIP1 (ARF interacting protein 1)
- ARL1 (ARF like GTPase 1)
- JMJD6 (jumonji domain containing 6, arginine demethylase and lysine hydroxylase)
- DEGS1 (delta 4-desaturase, sphingolipid 1)
- DNAJC9 (DnaJ heat shock protein family (Hsp40) member C9)
- ARMCX5 (armadillo repeat containing X-linked 5)
- CDC14A (cell division cycle 14A)
- CROCC (ciliary rootlet coiled-coil, rootletin)
- DYRK1B (dual specificity tyrosine phosphorylation regulated kinase 1B)
- COL4A6 (collagen type IV alpha 6 chain)
- LINC00574 (long independently transcribed non-coding RNA 574)
- ATP6V1D (ATPase H+ transporting V1 subunit D)
- ASB1 (ankyrin repeat and SOCS box containing 1)
- BAHD1 (bromo adjacent homology domain containing 1)
- DOT1L (DOT1 like histone lysine methyltransferase)
- PIGB (phosphatidylinositol glycan anchor biosynthesis class B)
- HCG4 (HLA complex group 4)
- ELF5 (E74 like ETS transcription factor 5)
- ARHGAP35 (Rho GTPase activating protein 35)
- GRN (granulin precursor)
- ALOX5 (arachidonate 5-lipoxygenase)
- BTBD7 (BTB domain containing 7)
- C1QA (complement C1q A chain)
- ARHGEF2 (Rho/Rac guanine nucleotide exchange factor 2)
- GUCY1A2 (guanylate cyclase 1 soluble subunit alpha 2)
- DCAKD (dephospho-CoA kinase domain containing)
- PTPRC (protein tyrosine phosphatase receptor type C)
- ADGRA2 (adhesion G protein-coupled receptor A2)
- KIFBP (kinesin family binding protein)
- ALOX12 (arachidonate 12-lipoxygenase, 12S type)
- CACNG4 (calcium voltage-gated channel auxiliary subunit gamma 4)
- BGN (biglycan)
- ANKRA2 (ankyrin repeat family A member 2)
- FXYD3 (FXYD domain containing ion transport regulator 3)
- H2AC6 (H2A clustered histone 6)
- CYP2A6 (cytochrome P450 family 2 subfamily A member 6)
- GPX7 (glutathione peroxidase 7)
- EPS8L1 (EPS8 signaling adaptor L1)
- CHRNA4 (cholinergic receptor nicotinic alpha 4 subunit)
- CYP51A1 (cytochrome P450 family 51 subfamily A member 1)
- BBS4 (Bardet-Biedl syndrome 4)
- CRK (CRK proto-oncogene, adaptor protein)
- CAMK2G (calcium/calmodulin dependent protein kinase II gamma)
- CRYAB (crystallin alpha B)
- STUM (stum, mechanosensory transduction mediator homolog)
- GMIP (GEM interacting protein)
- CHST3 (carbohydrate sulfotransferase 3)
- AP1M2 (adaptor related protein complex 1 subunit mu 2)
- ARIH2 (ariadne RBR E3 ubiquitin protein ligase 2)
- FOLH1 (folate hydrolase 1)
- CDKL5 (cyclin dependent kinase like 5)
- NOSIP (nitric oxide synthase interacting protein)
- CDC123 (cell division cycle 123)
- ITGB3 (integrin subunit beta 3)
- YJU2 (YJU2 splicing factor homolog)
- CHIC2 (cysteine rich hydrophobic domain 2)
- DSG2 (desmoglein 2)
- SPR (sepiapterin reductase)
- RPL39L (ribosomal protein L39 like)
- EED (embryonic ectoderm development)
- STAT5B (signal transducer and activator of transcription 5B)
- CDH18 (cadherin 18)
- DNAH17 (dynein axonemal heavy chain 17)
- SACK1E (scaffolding CK1 anchoring protein E)
- AHNAK (AHNAK nucleoprotein)
- OPLAH (5-oxoprolinase, ATP-hydrolysing)
- NENF (neudesin neurotrophic factor)
